GANC
Homo sapiens, Harmonizome dataset LINCS L1000 CMAP CRISPR Knockout Consensus Signatures

glucosidase, alpha; neutral C. Glycosyl hydrolase enzymes hydrolyse the glycosidic bond between two or more carbohydrates, or between a carbohydrate and a non-carbohydrate moiety. This gene encodes a member of glycosyl hydrolases family 31. This enzyme hydrolyses terminal, non-reducing 1,4-linked alpha-D-glucose residues and releases alpha-D-glucose. This is a key enzyme in glycogen metabolism and its gene localizes to a chromosomal region (15q15) that is associated with susceptibility to diabetes. Alternative splicing results in multiple transcript variants encoding different isoforms. [provided by RefSeq, Aug 2014] (NCBI Entrez Gene Database, 2595)

Link: https://ncbi.nlm.nih.gov/gene/2595
Set type: gene perturbation
Association: gene-gene associations by differential expression of gene A following perturbation of gene B
Measurement: gene expression by L1000 assay

Increased expression (250):
AQP3, XIC, MAP7, NVL, TFPI2, CNPY3, SLPI, DEGS1, MMP10, NUSAP1, SCGB2A2, YBX3, GNAS, CHP1, VNN1, CRISP3, RBM34, SCGB1D2, SCGB2A1, E2F2, ARG1, TXNIP, CKAP4, NFKBIE, HSPA6,
CD81, CRELD2, HOMER2, WDR26, RTN2, IKZF1, GUCY1A1, CST1, CXCL1, NXN, CAST, AMMECR1, KLK10, GRB14, TNNT1, TACSTD2, ESR1, ECM1, AHNAK2, CNIH4, KLK5, RRAD, BPHL, CLCA2, FBXO28,
GPX3, CTSV, SIK1, TUBA4A, VAMP8, HAL, GPC1, HSPB8, GNMT, ADGRG6, ZFP36L1, ARNT2, CRCT1, CALML5, KLK11, ZNF395, ALDH8A1, EIF2S3, TUFT1, PRG2, UBE2G2, OLFML2A, PON3, ZNF3, SOWAHC,
FILIP1L, AKR1D1, ECPAS, PLEKHM1, P4HB, SPON2, RCBTB2, TMEM45A, SCUBE2, ABCG1, ZNF750, ATF4, LRRFIP1, PIP, RFC5, C9, CRYAB, ULK1, HSPA1A, AKAP8L, PLK2, H2AC6, CD40, PLEKHA5, TAPBP,
TOB1, LYPD3, NFATC3, GRB7, CYP39A1, LAPTM4B, BID, TESC, AMPD3, NUAK1, LY6E, INHBB, CELSR1, TSPAN12, SLC22A1, MBL2, AEBP1, NUTF2, HSP90B1, NPTX2, CYP24A1, NPIPB3, GLS2, CLDN1, SARAF,
EIF3H, RIPK4, CTBP2, RAPGEF2, TCIM, PLA2G4C, CHMP4A, ZW10, KLF11, CDA, ENO3, ASS1, PALLD, BLNK, CPM, PAEP, LIMS1, TNFSF10, LDAF1, EIF6, INAVA, HABP2, DLK1, EEF1D, MAF,
CRP, PPP1R1A, OGA, CELSR2, CCN2, RGS5, CDV3, GALNT14, PERP, RHCG, PTPN3, ID1, PIM1, PGBD5, COL2A1, ZNF394, NUDC, UGT2B4, SLC38A4, CYP2A6, AKR1B1, NLRP2, ARL6IP5, PTHLH, IFI6,
INSM1, RBPJ, ODC1, FETUB, AKAP9, PDZK1IP1, PDCD4, RABGAP1L, CRYBG2, FOXO1, SEMA3A, CEACAM8, RABGAP1, KMO, EHF, LDHA, FBXO9, ABCA12, TBC1D8, PLTP, DNAJA1, GPR88, QPCT, CXCL2, GYS2,
RGL2, MAP4K4, NCALD, YIPF3, TFAP2C, CALML3, TGFBI, OGFRL1, HSPB1, GPR87, PLAAT3, PRUNE2, CST7, PARP8, BMP2, KCNK3, MRPS10, PLEC, KRT6A, APOF, IL11, PNN, PFKM, TFR2, RFTN1,
PHF10, ESRP2, TDG, SCEL, NECTIN2, DSG1, DEFA4, PECR, FGG, CXADR, CRK, RGCC, BAMBI, ATXN10, CNBP, INHBA, TGFB1, CYTL1, CLEC2B, OFD1, PDGFD, ATF5, SLC7A5, SMC1A, ERP29

Decreased expression (250):
RPS4Y1, ANPEP, MT1E, BEX1, CYCS, EIF1AY, ADI1, LGALS13, MT1H, RARRES1, KDM5D, MT1HL1, LSM5, MT1G, SLC4A4, LYZ, SNAP25, CSTA, SATB2, MT1F, AKR1C3, SLC5A6, PMP22, SERPINE2, DKK1,
CDH2, POSTN, OLFM4, DHRS2, SRGN, CHI3L1, MT2A, MOK, MTMR11, ADAMDEC1, CST3, SELL, TRPV2, REG3A, ALDH1A3, TBC1D9, ABHD4, SCD5, EMP1, RPA3, ABCG2, ZEB2, LGR5, ATP10B, GPX2,
LEPR, NQO1, MRPS30, CIB1, PARM1, ITM2A, ALCAM, CEP170, PHYH, HAS2, AKAP12, PDSS1, SLC16A1, SLC35A3, MX2, AKAP1, TMEM135, PLSCR1, DDX3Y, SPP1, CPT1A, PLOD2, CLCA1, MT1M, GALNT12,
PLSCR4, DMXL1, CEP15, MAD2L1, TLK2, MEIS2, HMGCS2, DCK, MACROD1, COL6A3, SYT11, PAGE4, CCL8, ATP6V0E2, MACIR, IFI30, APLP2, SRC, SORD, THYN1, SLC25A24, SULT1B1, RGS4, SERPINA1, PAK1,
S100A8, SLC26A3, NXT2, ARL4A, OPHN1, ANKRD27, FEZ1, NEK7, RIPOR2, SUB1, MMP12, WIPF1, ETNK1, STC2, TDRD7, CD200, PRR7, FKBP1B, ATP1A2, SELENOF, CD300A, HAS1, CD164, FCHSD2, CA4,
SNX4, PCP4, DSP, GTPBP8, CTNNA2, LGALS2, SYNE3, MT1X, MSL2, SEPHS1, DNAJA3, CXCL13, TMEM14A, BMI1, NTS, BCL2A1, ABCD3, HEPH, HS2ST1, TMEM106B, TASOR2, NR2F1, CPVL, GGH, TRIB2,
ENOPH1, SMAGP, HPCAL1, PAQR3, DHRS3, FUCA1, PPARG, TNFAIP8, CRYBG1, PTPRG, CDH3, AZI2, ZNF423, FAM171A1, EPB41L4B, CPD, CD38, FXYD3, PTGER4, PTGIS, STK38L, TMEM267, LHFPL2, FGR, FGF1,
SLC35A5, ADAM19, ARHGAP12, HNMT, ERBB4, MAGEA3, NDUFA3, AVL9, KRT18, B3GNT2, RELN, TPK1, CRIM1, ANK2, SLC15A2, KIF5C, LY96, TIMP1, CLDN15, CMAHP, CCL19, SMYD2, EPS8L3, HYOU1, SLC46A3,
PLCB1, PREB, SPRY2, TMEM70, CHI3L2, LRP8, FMO5, AUH, STAC, IL6ST, PUM2, HLA-DOB, CERS6, AHCYL1, VEGFD, MRPL48, MEP1A, ICAM2, PLPP3, KMT5B, IFIT5, COL3A1, EXTL2, DHRS11, LRP1,
GATM, TM4SF1, HIGD2A, KANK1, NIPSNAP2, CLIP3, CHST2, ANO10, TMEM38B, MDFIC, ENPP2, XYLT1, AGPAT5, PTPRN2, PRKCB, G3BP2, OXSM, YWHAE, DOK5, CCDC86, EPHA3, GALNT10, MME, NDUFS4, GNA13
